Organism: Homo sapiens
Source: Harmonizome dataset LINCS L1000 CMAP Signatures of Differentially Expressed Genes for Small Molecules
Set type: small molecule perturbation
Association: gene-small molecule associations by differential expression of gene following small molecule perturbation
Measurement: gene expression by L1000 assay

Increased expression (130):
1060P11.3, A2M, AFF1, AHNAK2, ANO10, APOD, APPBP2, AQP1, ATP1B1, AURKA, BAG3, BASP1, BIRC3, C1orf54, C1QA, C1QB, CCDC28A, CCL20, CCND2, CD93, CGA, CHI3L1, COL15A1, COL1A1, COL1A2,
COL3A1, CPE, CXCL14, CXCL8, DAB2, DCN, DENND1B, DHX40, DLK1, DNAJB1, DYRK3, ELOVL2, ENPP2, F13A1, FABP6, FAM20B, FOXJ3, FYN, GDF15, GJA1, GLUL, GPM6B, GPNMB, GPX3, HSP90AB1,
HSPA1A, HSPA4L, HSPA6, HSPA8, HSPD1, HSPH1, IFITM1, IFRD1, ITM2C, JMJD6, KDM3A, KIAA0232, KLHDC10, KLK11, LAPTM5, LRP12, LTBP1, LUM, MAOA, MAP1A, MFAP5, MOXD1, MSMB, MYO1B, NEDD4L,
NEDD9, NPTX2, NR2F2, NRIP3, NUDT9, ODC1, P4HA1, PAMR1, PCYOX1, PER2, PLAGL1, PLPP3, PLTP, PNMA8A, POSTN, PTP4A1, PTX3, RAPGEF2, RCN3, RGCC, SATB1, SCGB2A2, SCUBE2, SEC22B, SEC24B,
SELENOP, SERPINA3, SERPINF1, SIK1, SLC12A2, SLC2A3, SLC39A6, SLIT2, SOD2, SPOCK1, SPTBN1, SRGN, STC2, STK17B, STOM, SYNM, TARP, TBC1D9, TIMP3, TMEM45A, TNS1, TOB1, TSPAN13, TSPYL5, TXNIP,
UBFD1, USP7, XIST, ZNF331, ZNF652

Decreased expression (121):
- ABLIM1 (actin binding LIM protein 1)
- ACD (ACD shelterin complex subunit and telomerase recruitment factor)
- AKAP12 (A-kinase anchoring protein 12)
- AKR1B10 (aldo-keto reductase family 1 member B10)
- ALDH3A2 (aldehyde dehydrogenase 3 family member A2)
- AMDHD2 (amidohydrolase domain containing 2)
- AMIGO2 (adhesion molecule with Ig like domain 2)
- ANXA1 (annexin A1)
- ANXA5 (annexin A5)
- ASPH (aspartate beta-hydroxylase)
- BST2 (bone marrow stromal cell antigen 2)
- CAMK2N1 (calcium/calmodulin dependent protein kinase II inhibitor 1)
- CAPN1 (calpain 1)
- CAPN2 (calpain 2)
- CCN1 (cellular communication network factor 1)
- CCNE2 (cyclin E2)
- CD24 (CD24 molecule)
- CD44 (CD44 molecule (IN blood group))
- CDC20 (cell division cycle 20)
- CDC45 (cell division cycle 45)
- CDH3 (cadherin 3)
- CDK4 (cyclin dependent kinase 4)
- CDKN2A (cyclin dependent kinase inhibitor 2A)
- CFI (complement factor I)
- CLTB (clathrin light chain B)
- CNDP2 (carnosine dipeptidase 2)
- CYB5A (cytochrome b5 type A)
- DHFR (dihydrofolate reductase)
- EGFR (epidermal growth factor receptor)
- ELOVL1 (ELOVL fatty acid elongase 1)
- F3 (coagulation factor III, tissue factor)
- FABP5 (fatty acid binding protein 5)
- FKBP11 (FKBP prolyl isomerase 11)
- FMO1 (flavin containing dimethylaniline monoxygenase 1)
- FN1 (fibronectin 1)
- FOSL1 (FOS like 1, AP-1 transcription factor subunit)
- FXYD5 (FXYD domain containing ion transport regulator 5)
- GALE (UDP-galactose-4-epimerase)
- GATA6 (GATA binding protein 6)
- GBP1 (guanylate binding protein 1)
- GSTA4 (glutathione S-transferase alpha 4)
- HOPX (HOP homeobox)
- IER2 (immediate early response 2)
- IER3 (immediate early response 3)
- IFI16 (interferon gamma inducible protein 16)
- IGFBP6 (insulin like growth factor binding protein 6)
- IL17RB (interleukin 17 receptor B)
- JCHAIN (joining chain of multimeric IgA and IgM)
- JUN (Jun proto-oncogene, AP-1 transcription factor subunit)
- KRT18 (keratin 18)
- KRT6B (keratin 6B)
- KYNU (kynureninase)
- LAPTM4B (lysosomal protein transmembrane 4 beta)
- LIMCH1 (LIM and calponin homology domains 1)
- LOC100505650
- LSR (lipolysis stimulated lipoprotein receptor)
- MARCKSL1 (MARCKS like 1)
- MBNL2 (muscleblind like splicing regulator 2)
- MCM4 (minichromosome maintenance complex component 4)
- MCM5 (minichromosome maintenance complex component 5)
- MCM6 (minichromosome maintenance complex component 6)
- MMP7 (matrix metallopeptidase 7)
- MSN (moesin)
- MTA1 (metastasis associated 1)
- MTSS1 (MTSS I-BAR domain containing 1)
- MYOF (myoferlin)
- NEAT1 (nuclear paraspeckle assembly transcript 1)
- NPY1R (neuropeptide Y receptor Y1)
- NQO1 (NAD(P)H quinone dehydrogenase 1)
- NRIP1 (nuclear receptor interacting protein 1)
- PAQR4 (progestin and adipoQ receptor family member 4)
- PCNA (proliferating cell nuclear antigen)
- PFKP (phosphofructokinase, platelet)
- PGGHG (protein-glucosylgalactosylhydroxylysine glucosidase)
- PHLDA1 (pleckstrin homology like domain family A member 1)
- PHLDA2 (pleckstrin homology like domain family A member 2)
- PLAU (plasminogen activator, urokinase)
- PLCB3 (phospholipase C beta 3)
- PLK2 (polo like kinase 2)
- PLN (phospholamban)
- PLPP2 (phospholipid phosphatase 2)
- PLS3 (plastin 3)
- PNP (purine nucleoside phosphorylase)
- POLE2 (DNA polymerase epsilon 2, accessory subunit)
- PRKCD (protein kinase C delta)
- PSIP1 (PC4 and SRSF1 interacting protein 1)
- PSPH (phosphoserine phosphatase)
- PTPRD (protein tyrosine phosphatase receptor type D)
- RAI14 (retinoic acid induced 14)
- RBM34 (RNA binding motif protein 34)
- RBP1 (retinol binding protein 1)
- RBPMS (RNA binding protein, mRNA processing factor)
- RIN2 (Ras and Rab interactor 2)
- S100A11 (S100 calcium binding protein A11)
- S100A12 (S100 calcium binding protein A12)
- S100A7 (S100 calcium binding protein A7)
- S100A9 (S100 calcium binding protein A9)
- SCAND1 (SCAN domain containing 1)
- SDC1 (syndecan 1)
- SERPINA1 (serpin family A member 1)
- SERPINB5 (serpin family B member 5)
- SERPINE2 (serpin family E member 2)
- SFN (stratifin)
- SLC75A1 (solute carrier family 75 member 1)
- SPP1 (secreted phosphoprotein 1)
- SRSF6 (serine and arginine rich splicing factor 6)
- TAX1BP3 (Tax1 binding protein 3)
- TFPI2 (tissue factor pathway inhibitor 2)
- THAP11 (THAP domain containing 11)
- TIMM13 (translocase of inner mitochondrial membrane 13)
- TK1 (thymidine kinase 1)
- TM4SF1 (transmembrane 4 L six family member 1)
- TNFRSF12A (TNF receptor superfamily member 12A)
- TP53I3 (tumor protein p53 inducible protein 3)
- TPM1 (tropomyosin 1)
- VCAN (versican)
- VIM (vimentin)
- WNT5A (Wnt family member 5A)
- WSB2 (WD repeat and SOCS box containing 2)
- ZFP36L1 (ZFP36 like 1 zinc finger CCCH-type)
- ZFPM2 (zinc finger protein, FOG family member 2)

Gene set: BRD-A19500257_geldanamycin_BT20_24_h_0.12_um
